Gene set: LOX-1_OE_GDS4262_434_human_HAECT - aortic endothelial cell line - 12 Hours
Species: Homo sapiens
Database: Harmonizome dataset GEO Signatures of Differentially Expressed Genes for Gene Perturbations
Study: GDS4262
Link: http://www.ncbi.nlm.nih.gov/geo/query/acc.cgi?acc=GDS4262
Set type: gene perturbation
Association: gene-gene associations by differential expression of gene A following perturbation of gene B
Measurement: gene expression by microarray

Increased expression (240):
AADACL2 ABCA1 ACVR2B ADAM6 ADGRE3 AGAP2 ALG8 ANGPTL6 ANKRD28 AP4E1 APCS ATP1A3 AXDND1 BIK C8orf33 CA1 CBY3 CCDC140 CCDC7 CCL2 CCNB2 CCNE2 CDC14C CDK1 CDK5
CDR1 CHMP3 CHRM1 CITED1 CLEC2L CNOT4 COL6A6 COPG2 COX8C CRB2 CRISPLD2 CRTAM CTBP1-DT CTTNBP2 CUX2 DAXX DCPS DCTN3 DEFB118 DKFZP564C152 DMKN DOC2A DOCK3 DPP3 DTHD1
EIF4A3 FABP2 FAM9C FEV FLJ32790 FSD1 FTHL17 FXYD6 GABRR1 GJB4 GMPS GPATCH3 GRP GRSF1 GTF2F1 H2BC1 H3C2 H3C8 HCST HINT1 HMHB1 IFNA8 IGLV1-40 IGSF6 ITFG1
ITPKB JAKMIP2-AS1 KCNJ6 KCNK5 KRT14 KRTAP9-3 LAMTOR4 LCE2B LHX4 LHX8 LINC00290 LINC00310 LINC00473 LINC00556 LINC00612 LINC00623 LINC00708 LINC00924 LINC00955 LINC01020 LINC01267 LIPC LMX1A LOC100127940 LOC100129029
LOC100131043 LOC100131860 LOC100287590 LOC100505685 LOC101927354 LOC101928909 LOC102723927 LOC102800447 LOC149351 LOC158402 LOC158434 LOC254896 LOC286121 LOC400590 LOC400692 LOC401324 LOC645485 LOC645984 LOC646522 LOC728061 LOC729083 LORICRIN LRRC37BP1 LRRN2 LRRTM4
LY6E MACF1 MAGEE2 MAPK1IP1L MBL2 MCEE MGC27382 MGMT MIR3976HG MLF2 MS4A3 MXD4 MYH1 NAP1L3 NDUFA8 NIPA2 OR10A5 OR1F2P OR7C1 PARP2 PBK PBLD PCBP4 PCDH8 PCDHGB6
PCDHGB8P PCGF3 PCOLCE PDK3 PEX5L-AS2 PHF2P1 PIH2 PINK1 PLIN4 PLPP7 PLS3 PNMA1 POPDC3 PPBP PRICKLE2-AS3 PROX2 PSMG2 PXDNL RAB11FIP2 RALYL RANBP3 RECQL RFXAP RGPD4-DT RGS4
RHBDL1 RIGI RIT2 RNF146 RNF167 RNF215 RNF4 RP1 RPL23 RPS27A SAMMSON SCNM1 SELE SHANK1 SKAP2 SLC10A4 SLC25A12 SLC4A10 SLC5A1 SLC6A8 SOX2-OT SP2 SPCS1 SPNS2 SPRR2C
SPTBN2 SSBP3 SSU72 SSX7 SUGP2 TACC3 TAS2R13 TCF24 TECRL TFDP1 TMEM121B TMEM126B TMEM132B TMEM272 TMEM44-AS1 TMLHE TNFRSF11A TOMM22 TRAV12-2 TRPC5OS TSG101 TSPAN12 TSPYL6 TTC29 UBE2M
UBE2U UTS2 VPS13C WASHC3 WDR47 WNT1 WNT9B WSB1 ZCCHC2 ZNF14 ZNF511 ZNF517 ZNF607 ZNF749 ZNF8

Decreased expression (233):
A2M-AS1, ABCE1, ACVR1B, ADAMTS20, ADCY8, AEN, ALDH3A1, ANAPC1, ANXA5, ARHGEF17, ASAP2, ATP6AP1, B9D1, BRCA1, CAPN8, CARM1, CCDC177, CCDC39, CCDC42, CCNT2-AS1, CCT7, CD177, CD7, CHRDL2, CLCN2,
CLEC10A, CNIH4, COX7B2, CPA6, CPVL, CREB5, CTSF, CYTIP, DDX1, DEFB114, DKFZP547L112, DOCK9, DTWD1, DUSP18, EEA1, ELOVL3, ENKUR, EPDR1, EPX, ERCC6L, EREG, FAM131C, FAM162A, FAM53C, FAM89B,
FBXO11, FCAMR, G3BP2, GARIN1B, GATD1, GBP1P1, GCG, GCSAM, GDAP1, GHITM, GINS1, GJA1, GLRA2, GLYATL2, GNAS, GPR35, GRB7, GZMK, HECTD1, HMGA1, HPDL, HSD17B10, HSPA1A, HSPA6, HSPC081,
HTR5A, HYAL1, ICMT, IFNA10, IGSF11-AS1, IL20RA, IMP3, INGX, JMJD8, JUND, KIAA1614, KIF20A, LBH, LINC00487, LINC00592, LINC00639, LINC00939, LIPI, LOC100130872, LOC100506071, LOC100507443, LOC101927948, LOC101928068, LOC101928211, LOC101928307,
LOC101928858, LOC101928995, LOC101929144, LOC101929473, LOC101929705, LOC102723448, LOC102723831, LOC157740, LOC283588, LOC285628, LOC285766, LOC286189, LOC400794, LOC401098, LOC441242, LOC645261, LOC729870, LPP, LTA, LTC4S, LY6G6C, MAGEB6, MAGEC3, MAPK12, MAT1A,
MBD3L2, MCL1, MELK, METTL23, MLANA, MMP1, MOGAT1, MRGPRX2, MRGPRX3, MRPL14, MSANTD4, MTLN, NAP1L4, NAPG, NAPSA, NAT9, NDST3, NEU2, NKX6-2, NPBWR1, NRIP2, NSRP1, NUDT4B, NUP205, OAT,
OR2B3, OSTCP1, OVCH1-AS1, P4HA3, PARS2, PF4, PITX2, PLCH1-AS1, PLXNA2, PMS2P4, POLR1B, PPIL1, PRAME, PRDM10-DT, PRKAG2-AS1, PRNT, PRO1082, PRO2949, PRRC2C, PRSS37, PTGES2, PTK6, PVALB, PWP1, PWWP3B,
PYCR2, RAP1A, RBM34, RELL2, RNASEK, RNF157-AS1, RPE65, RTL6, RUNDC1, SAPCD2, SARAF, SERP1, SHF, SIGLEC10, SLAIN1, SLC17A3, SLC25A4, SLC27A6, SMR3A, SNHG16, SORCS3, SPHK2, SPINK4, SPRR2B, ST8SIA6-AS1,
STX17, STX1B, SUPT4H1, SUPT6H, TAMALIN-AS1, TCAM1P, TERB1, TGS1, THEM5, TIMCC, TMEM102, TMEM126A, TNFSF12, TOGARAM2, TPO, TRAPPC5, TRIM64EP, TRIM68, TSACC, TSFM, TTC13, TUFT1, UBE2E1, USP10, USP39,
WDR3, WDR35, ZG16, ZNF195, ZNF417, ZNF419, ZNF556, ZNF852
